Organism: Homo sapiens
Source: Enrichr library LINCS L1000 Chem Pert Consensus Sigs
Set type: genes differentially expressed after treatment with a drug or compound
Resource: https://maayanlab.cloud/sigcom-lincs/#/Download

Up-regulated or higher (246):
SPATS2L, CCP110, MT1H, MTF2, MARCKS, HOXC10, CDCA3, CD40, TRIM8, GJA1, PON2, SLC4A4, UGCG, OFD1, ASF1A, G0S2, TCIM, ARG1, IDH2, MT1E, RPL35, GPM6B, MRPS16, HAPLN1, AHNAK2,
NNMT, IGF1, ANAPC15, ID4, IFIT1, FGFR3, IL17RB, ATP5MC2, LAP3, INHBB, FCER1A, DEFB1, F13A1, RNF167, RPS5, PTX3, RAB21, MT1G, BHLHE41, CAMK2N1, CXCL2, ITPR3, ALDH3B2, PAEP, WNT5B,
VPS35, MRPL57, MAPK6, RCN2, MACF1, CLDN10, WNT5A, RPL29, CCL13, KHDRBS3, CDK14, SRI, DOK5, FLG, MRPS2, SPINK5, EFEMP2, MT1F, ACKR3, LOX, CA2, FANCG, LST1, SPINK1, TYROBP,
TRPM4, CCL18, LAMP5, SCO2, FAM107A, PLEKHF2, CHI3L1, RNASEH2A, MAP1S, KCNF1, ATP2C2, FERMT1, PRG2, FMR1, PMS1, SEMA3F, MAMLD1, MNAT1, ALG5, DHDDS, SST, FZD5, FJX1, THBS1, CCNF,
TXNDC9, ZBTB38, BCAS1, SATB2, NUP93, FXYD6, PIGN, CCND1, SDC4, CSF2RB, CHL1, LMO4, EPCAM, F8, MAST4, NPAS2, METTL5, SHLD2, TMEM231, SLC25A6, HMGB3, COX7B, PGAM1, HIGD1A, CYP4B1,
LIMK2, MAPKAPK2, IL1R1, MECOM, DDAH1, PNMA2, PPIF, ADH5, QKI, PTGS2, ICAM2, EVI2A, KRT23, VAMP8, NFKBIE, RGL1, CXCL3, KCTD12, MT1HL1, MRPL15, MAFB, EAPP, BBOX1, MED27, PTPRZ1,
VBP1, IFT38, PSAT1, PLLP, LAGE3, RBM34, MAPK13, HELLS, PODXL, GRAMD2B, PUDP, AHCY, BTG3, HMGA1, RAB32, CXADR, ZCCHC24, IGF2BP2, CDCA4, CXCL14, SDC2, SHISAL1, NUP85, TIMM8B, CST3,
GSTM3, SIVA1, STEAP1, GLI2, SDC1, ADIRF, FCGR3B, DHRS9, ATP5MG, CACNA2D3, CLEC11A, ALPL, GALNT3, ZNHIT3, ALDH7A1, S100P, HOPX, VPS28, SNRPG, CLC, HP, LRIG1, ST6GALNAC2, MUC16, LYPLA1,
POLE2, ARHGEF12, NINJ2, RUNX1, CLEC2B, CETN2, VASH1, PPP2R3C, MICB, SPON1, PLPP3, CXCL8, HNMT, ANOS1, GLO1, RHOB, KRAS, CSRP1, ADAM28, PAK1, CDC42EP3, HSPA13, VDR, SLIT1, UCP2,
TMEM47, PDZD2, OXA1L, CDKN1B, NOS3, SLC30A1, RBBP8, LAMB3, TNFAIP6, UQCR11, ASNSD1, BUB3, MT1M, ARL3, DACT1, PLK1, PLAAT3, MRPS7, MCUR1, HERC5, UBE2C

Down-regulated or lower (249):
ABCC2, ABLIM1, ACADVL, ADA, ADARB1, ADD3, ADGRE1, ADI1, ADM, AEBP1, AKR1B10, AKR1C1, AKR1C2, ALDH1A1, ALDH3A1, ALDH3A2, APBB2, APOA1, APOD, ARG2, ASNS, ATP6V1D, ATP8A1, AZGP1, BCL2L13,
BMP4, BPGM, BSG, CARMIL1, CASP10, CD151, CD200, CD320, CD44, CD81, CD99, CDC20, CFB, CFD, CHIC2, CLU, COCH, COL15A1, COL4A2, COL4A6, COL6A2, COL6A3, COLEC12, CRABP2, CREB1,
CRISP3, CSGALNACT1, CTSB, CUX1, CYB5A, CYP27B1, DCLK1, DCT, DHRS3, DKK1, DLD, DLK1, DMXL2, DNAJB6, DNAJC12, DPT, DUOX2, DVL3, EIF1AY, ELN, EMP3, EPB41L3, EPHA3, EPHX2, EXT1,
EYA1, FAIM, FGG, FN1, FNBP1, FOLR1, FYB1, G6PD, GALE, GALNT2, GASK1B, GCH1, GCLC, GEM, GIMAP6, GLS, GMPR, GPRC5A, GSR, HACD1, HAUS3, HDDC2, HIRA, HLA-DQA1, HNRNPA0,
IFRD1, IGF2BP3, IGFBP2, IGFBP6, IKBKE, IL13RA2, IL18, IL7R, ITK, ITM2A, ITPR1, JCHAIN, JUNB, KDM5D, KMO, KRT13, KRT19, KRT81, KYNU, LAMB1, LAMB2, LBH, LCK, LDOC1, LEF1,
LGALS3, LGALS3BP, LHFPL2, LIMCH1, LMOD1, LPAR6, LPIN1, LTBP4, MAB21L1, MAGEB2, MAL, MALL, MAP7, MARCKSL1, MCAM, MEIS2, MET, METRN, MGP, MITF, MMP7, MTUS1, MYB, NLRP2, NMU,
NR2F1, NRCAM, NTRK2, OAT, OLFML2A, OPN3, PACSIN2, PARD3, PCP4, PDE10A, PDE8B, PDGFD, PDGFRL, PDIA3, PEG10, PEG3, PGD, PHACTR2, PHLDA2, PITX1, PLA1A, PLAC8, PLEK2, PMP22, POLG2,
POLR2I, POU2AF1, PPID, PRAME, PRDX1, PRKAR2B, PRKCB, PRKCH, PRKCQ, PRPF4, PRSS8, PSAP, PTP4A2, RAD23B, RAD51C, RARRES1, RBM47, RGS16, RGS5, RIPK4, RPS4Y1, RPS6KB1, RRAGD, RSRP1, S100A7,
S100A9, SCG5, SCGB1D2, SEMA4D, SERPINB1, SERPINB2, SERPINE2, SFRP1, SGCE, SH3TC1, SIRT3, SLC16A1, SLC16A4, SLC16A6, SLC2A1, SLC7A5, SNX6, SOD3, SPOCK1, SPRR3, SRC, SSBP1, STAP1, STK26, SVIL,
TARP, TES, TH, TIMP3, TLR4, TM4SF1, TMEM131L, TMEM14A, TMEM255A, TNIK, TNXB, TPD52L1, TRIM16, TUBB6, TXNRD1, TYMS, UBE2M, UBE2S, UCHL1, USP15, YME1L1, ZBED2, ZBTB10, ZNF117

Set: Guanethidine
